BRD-K21025364_NVP-TAE226_MCF7_24_h_1.11_um
Homo sapiens, Harmonizome dataset LINCS L1000 CMAP Signatures of Differentially Expressed Genes for Small Molecules

Set type: small molecule perturbation
Association: gene-small molecule associations by differential expression of gene following small molecule perturbation
Measurement: gene expression by L1000 assay

Increased expression (103):
- 1060P11.3
- AAMDC (adipogenesis associated Mth938 domain containing)
- APOD (apolipoprotein D)
- APPBP2 (amyloid beta precursor protein binding protein 2)
- ATF3 (activating transcription factor 3)
- BANK1 (B cell scaffold protein with ankyrin repeats 1)
- BEX1 (brain expressed X-linked 1)
- BEX3 (brain expressed X-linked 3)
- CAMK2N1 (calcium/calmodulin dependent protein kinase II inhibitor 1)
- CCN2 (cellular communication network factor 2)
- CCNG2 (cyclin G2)
- CD24 (CD24 molecule)
- CD9 (CD9 molecule)
- CDKN1A (cyclin dependent kinase inhibitor 1A)
- CEACAM6 (CEA cell adhesion molecule 6)
- CFD (complement factor D)
- CHAC1 (ChaC glutathione specific gamma-glutamylcyclotransferase 1)
- CLU (clusterin)
- COL11A1 (collagen type XI alpha 1 chain)
- CST1 (cystatin SN)
- CTSK (cathepsin K)
- CXCL13 (C-X-C motif chemokine ligand 13)
- CXCL8 (C-X-C motif chemokine ligand 8)
- CYP1B1 (cytochrome P450 family 1 subfamily B member 1)
- CYP51A1 (cytochrome P450 family 51 subfamily A member 1)
- DACH1 (dachshund family transcription factor 1)
- DCN (decorin)
- DDIT4 (DNA damage inducible transcript 4)
- DEPP1 (DEPP autophagy regulator 1)
- DNAJC12 (DnaJ heat shock protein family (Hsp40) member C12)
- DNAJC6 (DnaJ heat shock protein family (Hsp40) member C6)
- DST (dystonin)
- FBLN1 (fibulin 1)
- FDFT1 (farnesyl-diphosphate farnesyltransferase 1)
- FOXO4 (forkhead box O4)
- FXYD3 (FXYD domain containing ion transport regulator 3)
- GATA3 (GATA binding protein 3)
- GDF15 (growth differentiation factor 15)
- GPNMB (glycoprotein nmb)
- GREM1 (gremlin 1, DAN family BMP antagonist)
- GSTM3 (glutathione S-transferase mu 3)
- HLA-DQA1 (major histocompatibility complex, class II, DQ alpha 1)
- HPRT1 (hypoxanthine phosphoribosyltransferase 1)
- IFI6 (interferon alpha inducible protein 6)
- IGFBP7 (insulin like growth factor binding protein 7)
- IRS1 (insulin receptor substrate 1)
- ITGB5 (integrin subunit beta 5)
- LTB (lymphotoxin beta)
- LXN (latexin)
- MAFF (MAF bZIP transcription factor F)
- MID1 (midline 1)
- MMP7 (matrix metallopeptidase 7)
- MT1G (metallothionein 1G)
- MT1M (metallothionein 1M)
- MT1X (metallothionein 1X)
- MT2A (metallothionein 2A)
- MYC (MYC proto-oncogene, bHLH transcription factor)
- MYLK (myosin light chain kinase)
- NFKBIA (NFKB inhibitor alpha)
- NPY1R (neuropeptide Y receptor Y1)
- NRIP1 (nuclear receptor interacting protein 1)
- OLFM4 (olfactomedin 4)
- OSR2 (odd-skipped related transciption factor 2)
- P4HTM (prolyl 4-hydroxylase, transmembrane)
- PCMTD2 (protein-L-isoaspartate (D-aspartate) O-methyltransferase domain containing 2)
- PCP4 (Purkinje cell protein 4)
- PDCD4 (programmed cell death 4)
- PDK4 (pyruvate dehydrogenase kinase 4)
- PERP (p53 apoptosis effector related to PMP22)
- PIH1D1 (PIH1 domain containing 1)
- PLAU (plasminogen activator, urokinase)
- PLEKHA5 (pleckstrin homology domain containing A5)
- PRKAR2B (protein kinase cAMP-dependent type II regulatory subunit beta)
- PSPH (phosphoserine phosphatase)
- QPCT (glutaminyl-peptide cyclotransferase)
- RAMP1 (receptor activity modifying protein 1)
- RND3 (Rho family GTPase 3)
- RSAD2 (radical S-adenosyl methionine domain containing 2)
- SC5D (sterol-C5-desaturase)
- SCD (stearoyl-CoA desaturase)
- SCUBE2 (signal peptide, CUB domain and EGF like domain containing 2)
- SELENOP (selenoprotein P)
- SEMA3C (semaphorin 3C)
- SERPINA5 (serpin family A member 5)
- SERPINB6 (serpin family B member 6)
- SGK1 (serum/glucocorticoid regulated kinase 1)
- SLC16A6 (solute carrier family 16 member 6)
- SLC39A6 (solute carrier family 39 member 6)
- SMPDL3A (sphingomyelin phosphodiesterase acid like 3A)
- SOCS2 (suppressor of cytokine signaling 2)
- SQSTM1 (sequestosome 1)
- ST6GALNAC2 (ST6 N-acetylgalactosaminide alpha-2,6-sialyltransferase 2)
- STC1 (stanniocalcin 1)
- TBC1D9 (TBC1 domain family member 9)
- TBX3 (T-box transcription factor 3)
- TFAP2A (transcription factor AP-2 alpha)
- TFAP2B (transcription factor AP-2 beta)
- TFF1 (trefoil factor 1)
- TNFSF10 (TNF superfamily member 10)
- TRIM8 (tripartite motif containing 8)
- WLS (Wnt ligand secretion mediator)
- XIST (X inactive specific transcript)
- YPEL5 (yippee like 5)

Decreased expression (57):
- U2AF1 (U2 small nuclear RNA auxiliary factor 1)
- SERPINA1 (serpin family A member 1)
- CD34 (CD34 molecule)
- PDLIM1 (PDZ and LIM domain 1)
- AUTS2 (activator of transcription and developmental regulator AUTS2)
- CCNB2 (cyclin B2)
- RAB5C (RAB5C, member RAS oncogene family)
- HIRA (histone cell cycle regulator)
- FNDC3B (fibronectin type III domain containing 3B)
- MAGEA3 (MAGE family member A3)
- RAD23B (RAD23 nucleotide excision repair protein B)
- ALOX5AP (arachidonate 5-lipoxygenase activating protein)
- TAGLN2 (transgelin 2)
- LMO4 (LIM domain only 4)
- MLEC (malectin)
- PHGDH (phosphoglycerate dehydrogenase)
- SDC2 (syndecan 2)
- DLK1 (delta like non-canonical Notch ligand 1)
- FABP5 (fatty acid binding protein 5)
- MSLN (mesothelin)
- TRA2B (transformer 2 beta homolog)
- KIF20A (kinesin family member 20A)
- CALML4 (calmodulin like 4)
- ASPM (assembly factor for spindle microtubules)
- EIF4G1 (eukaryotic translation initiation factor 4 gamma 1)
- COL9A3 (collagen type IX alpha 3 chain)
- KIT (KIT proto-oncogene, receptor tyrosine kinase)
- NEK2 (NIMA related kinase 2)
- LMNB1 (lamin B1)
- PSRC1 (proline and serine rich coiled-coil 1)
- IMPA2 (inositol monophosphatase 2)
- PXMP2 (peroxisomal membrane protein 2)
- GTF2A2 (general transcription factor IIA subunit 2)
- GSTP1 (glutathione S-transferase pi 1)
- ITM2A (integral membrane protein 2A)
- ANP32A (acidic nuclear phosphoprotein 32 family member A)
- KIF14 (kinesin family member 14)
- FABP7 (fatty acid binding protein 7)
- NIBAN1 (niban apoptosis regulator 1)
- APP (amyloid beta precursor protein)
- ELAVL1 (ELAV like RNA binding protein 1)
- INAVA (innate immunity activator)
- CX3CR1 (C-X3-C motif chemokine receptor 1)
- NMU (neuromedin U)
- CDC20 (cell division cycle 20)
- FOLR1 (folate receptor alpha)
- ODC1 (ornithine decarboxylase 1)
- BZW2 (basic leucine zipper and W2 domains 2)
- SLPI (secretory leukocyte peptidase inhibitor)
- H2BC8 (H2B clustered histone 8)
- HAL (histidine ammonia-lyase)
- UGT2B28 (UDP glucuronosyltransferase family 2 member B28)
- MAGEA6 (MAGE family member A6)
- ALDH3A1 (aldehyde dehydrogenase 3 family member A1)
- ENO1 (enolase 1)
- TCTN1 (tectonic family member 1)
- GPX3 (glutathione peroxidase 3)
